CRCGN013_HEPG2_24H:O12
Homo sapiens, Harmonizome dataset Carcinogenome Chemical Perturbation Carcinogenicity Signatures

isobutyraldehyde 1.28 um perturbation at 24 h in HEPG2 (Carcinogenome)

Set type: small molecule perturbation
Association: gene-small molecule perturbation associations by differential expression of gene following small molecule perturbation
Measurement: gene expression by L1000 assay

Increased expression (30):
HERC6, P4HTM, NR1H2, CBR3, GPATCH8, CXCL2, ATP11B, LCN2, PACSIN3, DYNLT3, DDX60, GSTZ1, ADAT1, CCDC92, RSAD2, VPS28, IFIT1, SCRN1, LOC122526780, IFI44L, ZFP36, MX1, UNC13D, IPO13, MUC16,
OAS3, ANO10, ITM2A, SPTBN2, FHL2

Decreased expression (20):
- FASTKD5 (FASTK mitochondrial RNA regulator 5)
- GOLT1B (golgi transport 1B)
- HMGCS1 (3-hydroxy-3-methylglutaryl-CoA synthase 1)
- HACD3 (3-hydroxyacyl-CoA dehydratase 3)
- CHMP4B (charged multivesicular body protein 4B)
- SUPV3L1 (Suv3 like RNA helicase)
- MAP7 (microtubule associated protein 7)
- RPS5 (ribosomal protein S5)
- TLCD3A (TLC domain containing 3A)
- TMEM267 (transmembrane protein 267)
- TEX10 (testis expressed 10)
- ABL1 (ABL proto-oncogene 1, non-receptor tyrosine kinase)
- MAPK13 (mitogen-activated protein kinase 13)
- TCTN1 (tectonic family member 1)
- RNPS1 (RNA binding protein with serine rich domain 1)
- PDS5A (PDS5 cohesin associated factor A)
- SHOC2 (SHOC2 leucine rich repeat scaffold protein)
- PXDC1 (PX domain containing 1)
- GUF1 (GTP binding elongation factor GUF1)
- WASHC4 (WASH complex subunit 4)
